CPC006 PC3 6H-BRD-K89692698-160.0
Homo sapiens, Enrichr library LINCS L1000 Chem Pert

Set type: genes differentially expressed after treatment with a drug or compound
Resource: https://clue.io/

Up-regulated or higher (44):
ADH5, ALDH9A1, ALDOA, APOE, BNC2, CASKIN2, CLEC1B, DNAH3, ERC2, HDGFL3, IGHM, NOSIP, NPDC1, PLP1, PLS3, PLSCR2, PLXDC1, PLXNA1, PLXNB1, PODXL, POLR3F, PTK2B, RFPL2, RFX1, RIMS2,
RNASEH2A, RPL18, SIKE1, SLC22A1, SLC29A1, SLC30A10, SLC38A6, SLC38A7, SLC3A2, SNAPC3, SOD2, SPINK2, SPPL2B, SQLE, SRC, SRGN, SRPK3, SSTR3, VAV3

Down-regulated or lower (14):
ADCY9, PPP2R5D, CTRB2, PHKB, CCND3, CLDN7, NUP188, GAL, AQP1, ATF1, CENPM, AHCYL2, CASP6, ETF1
